Gene list: CPC006 HT29 24H-tpca-1-10.0
Species: Homo sapiens
Database: Enrichr library LINCS L1000 Chem Pert
Set type: genes differentially expressed after treatment with a drug or compound
Resource: https://clue.io/

Up-regulated or higher (129):
- ABI2 (abl interactor 2)
- ABI3BP (ABI family member 3 binding protein)
- ABR (ABR activator of RhoGEF and GTPase)
- ACTG1 (actin gamma 1)
- ADCY3 (adenylate cyclase 3)
- ADH5 (alcohol dehydrogenase 5 (class III), chi polypeptide)
- ADSL (adenylosuccinate lyase)
- AGFG2 (ArfGAP with FG repeats 2)
- AKAP13 (A-kinase anchoring protein 13)
- AKR1C2 (aldo-keto reductase family 1 member C2)
- ALDH1L1 (aldehyde dehydrogenase 1 family member L1)
- ANXA2P1 (annexin A2 pseudogene 1)
- AOX1 (aldehyde oxidase 1)
- APIP (APAF1 interacting protein)
- APMAP (adipocyte plasma membrane associated protein)
- APOE (apolipoprotein E)
- ARG1 (arginase 1)
- ARMCX1 (armadillo repeat containing X-linked 1)
- ASCL1 (achaete-scute family bHLH transcription factor 1)
- ASRGL1 (asparaginase and isoaspartyl peptidase 1)
- ATAD2 (ATPase family AAA domain containing 2)
- BIRC2 (baculoviral IAP repeat containing 2)
- BMAL1 (basic helix-loop-helix ARNT like 1)
- BRD3OS (BRD3 opposite strand)
- BTF3P11 (basic transcription factor 3 pseudogene 11)
- C2CD5 (C2 calcium dependent domain containing 5)
- C5 (complement C5)
- CAPN10 (calpain 10)
- CASKIN2 (CASK interacting protein 2)
- CASP6 (caspase 6)
- CAV2 (caveolin 2)
- CBLL1 (Cbl proto-oncogene like 1)
- CCDC144A (coiled-coil domain containing 144A)
- CCKBR (cholecystokinin B receptor)
- CCL25 (C-C motif chemokine ligand 25)
- CCNA2 (cyclin A2)
- CD4 (CD4 molecule)
- CDC14A (cell division cycle 14A)
- CDC14B (cell division cycle 14B)
- CDH3 (cadherin 3)
- CEP76 (centrosomal protein 76)
- CLCNKB (chloride voltage-gated channel Kb)
- CLEC4A (C-type lectin domain family 4 member A)
- CYP2W1 (cytochrome P450 family 2 subfamily W member 1)
- DCAF10 (DDB1 and CUL4 associated factor 10)
- DCAF11 (DDB1 and CUL4 associated factor 11)
- DENR (density regulated re-initiation and release factor)
- DGCR6L (DiGeorge syndrome critical region gene 6 like)
- DGKE (diacylglycerol kinase epsilon)
- DNMT3L (DNA methyltransferase 3 like)
- DOCK6 (dedicator of cytokinesis 6)
- DPT (dermatopontin)
- DST (dystonin)
- DSTNP2 (DSTN pseudogene 2)
- DUSP22 (dual specificity phosphatase 22)
- EBP (EBP cholestenol delta-isomerase)
- EDA (ectodysplasin A)
- EDAR (ectodysplasin A receptor)
- EI24 (EI24 autophagy associated transmembrane protein)
- EIF3A (eukaryotic translation initiation factor 3 subunit A)
- EPN2 (epsin 2)
- EPRS1 (glutamyl-prolyl-tRNA synthetase 1)
- ETV2 (ETS variant transcription factor 2)
- EXD3 (exonuclease 3'-5' domain containing 3)
- FTSJ1 (FtsJ RNA 2'-O-methyltransferase 1)
- FZD9 (frizzled class receptor 9)
- GRM4 (glutamate metabotropic receptor 4)
- GTF2H3 (general transcription factor IIH subunit 3)
- GUSBP11 (GUSB pseudogene 11)
- H1-10 (H1.10 linker histone)
- H2BC8 (H2B clustered histone 8)
- HERC5 (HECT and RLD domain containing E3 ubiquitin protein ligase 5)
- HIGD1B (HIG1 hypoxia inducible domain family member 1B)
- HIP1R (huntingtin interacting protein 1 related)
- HK1 (hexokinase 1)
- HLA-DRA (major histocompatibility complex, class II, DR alpha)
- HSPA1L (heat shock protein family A (Hsp70) member 1 like)
- IDUA (alpha-L-iduronidase)
- IL22RA1 (interleukin 22 receptor subunit alpha 1)
- INF2 (inverted formin 2)
- INPP5D (inositol polyphosphate-5-phosphatase D)
- INVS (inversin)
- ITGA2 (integrin subunit alpha 2)
- ITGAE (integrin subunit alpha E)
- JUN (Jun proto-oncogene, AP-1 transcription factor subunit)
- KAZALD1 (Kazal type serine peptidase inhibitor domain 1)
- KCND2 (potassium voltage-gated channel subfamily D member 2)
- KDM4C (lysine demethylase 4C)
- KIF15 (kinesin family member 15)
- L1CAM (L1 cell adhesion molecule)
- LINC03124 (long independently transcribed non-coding RNA 3124)
- LRCH1 (leucine rich repeats and calponin homology domain containing 1)
- MAPKBP1 (mitogen-activated protein kinase binding protein 1)
- MARS1 (methionyl-tRNA synthetase 1)
- MNAT1 (MNAT1 component of CDK activating kinase)
- MPC2 (mitochondrial pyruvate carrier 2)
- MRM2 (mitochondrial rRNA methyltransferase 2)
- MYDGF (myeloid derived growth factor)
- NCAM1 (neural cell adhesion molecule 1)
- NHLRC2 (NHL repeat containing 2)
- NOX1 (NADPH oxidase 1)
- NPAS1 (neuronal PAS domain protein 1)
- NR0B2 (nuclear receptor subfamily 0 group B member 2)
- NR2F6 (nuclear receptor subfamily 2 group F member 6)
- OGT (O-linked N-acetylglucosamine (GlcNAc) transferase)
- PKP3 (plakophilin 3)
- PLS1 (plastin 1)
- PROS1 (protein S)
- QKI (QKI, KH domain containing RNA binding)
- RTN3 (reticulon 3)
- SDHAF3 (succinate dehydrogenase complex assembly factor 3)
- SLC27A3 (solute carrier family 27 member 3)
- SNCA (synuclein alpha)
- SPAG7 (sperm associated antigen 7)
- TADA3 (transcriptional adaptor 3)
- TAF6 (TATA-box binding protein associated factor 6)
- TAX1BP1 (Tax1 binding protein 1)
- TBC1D1 (TBC1 domain family member 1)
- TCP11L1 (t-complex 11 like 1)
- TCTA (T cell leukemia translocation altered)
- THRA (thyroid hormone receptor alpha)
- TMEM132A (transmembrane protein 132A)
- TMEM230 (transmembrane protein 230)
- TOR1AIP1 (torsin 1A interacting protein 1)
- TRIM13 (tripartite motif containing 13)
- TRPM3 (transient receptor potential cation channel subfamily M member 3)
- WBP1L (WW domain binding protein 1 like)
- ZNF132 (zinc finger protein 132)
- ZSWIM1 (zinc finger SWIM-type containing 1)

Down-regulated or lower (179):
AAK1, ACSBG1, ACTB, ACTR5, ADAM5, ADCY1, AIMP2, ALAD, ALOX12, ALOX12B, ALOX15B, ALX3, AMDHD2, AMH, ANKHD1, ANKLE2, ANKRD36BP2, ANXA3, ANXA5, AP4S1, APAF1, APP, ARAP3, ARF1, ARHGAP26,
ARHGEF40, ARID3B, ARID4B, ARIH2, ARL1, ARMC8, ASB1, ASB8, ASIC2, ASXL1, ASXL2, ATP13A3, ATP2A3, ATP5MJ, ATP6V1D, ATP8B4, AURKA, BACH1, BBS4, BCL6, BDH2, BMP1, BPI, BZW1, CACNA1I,
CADM4, CALML4, CARMIL1, CCL19, CCND3, CD320, CD47, CD86, CDC123, CDC16, CDH18, CDK2, CDK5RAP3, CDKL5, CENPM, CES3, CETP, CHD9, CHERP, CHI3L1, CHMP1B, CHRNA4, CIAO3, CIAPIN1, CNIH1,
CNMD, COL4A6, COL5A1, CR2, CREBZF, CTTN, CYP2C9, CYP2D6, DAXX, DCAKD, DDOST, DDR1, DEGS1, DEPDC5, DHRS9, DICER1, DNAJC1, DNAJC9, DNASE1L1, DNM1, DOT1L, DPP6, DSCC1, EED, EFHC1,
EGFL6, EGFR, EIF4EBP1, ELAC2, ELF5, EPHA4, ESRRA, FAM13A, FAM149B1, FAM215A, FERMT2, FGF18, FGFR2, FKBP4, FOLH1, FRAT2, FUBP1, FXYD3, GABPB1, GABRG2, GAS2, GAS7, GFI1B, GFRA2, GGTLC2,
GIP, GK, GLP2R, GMIP, GNAS, GNPDA1, GPX7, GTF2A1, GTPBP4, GUCY1A2, H2AC8, H2BC5, HAL, HAMP, HCN2, HMG20B, HMGCS1, HNRNPC, HROB, HTR5A, IFNA2, IKBKE, ITGA2B, LAGE3, LDAH,
LPGAT1, LSR, MACF1, MRM2, MTFR1, MYL9, MYO1F, NCK2, NENF, NOS3, NR1H2, NRAS, PRKACA, PRKCD, PSMB10, PSME2, PTPN21, PTPRC, RPN1, SH3BP5, SLC2A6, SLC37A4, SMC4, STAT5B, STK25,
TENT5A, TIMM17B, ZC2HC1C, ZNF862
